BW-B70C-1132
Homo sapiens, Harmonizome dataset CMAP Signatures of Differentially Expressed Genes for Small Molecules

Set type: small molecule perturbation
Association: gene-small molecule associations by differential expression of gene following small molecule perturbation
Measurement: gene expression by microarray

Increased expression (100):
AKAP9 AKR1C1 AKR1C2 AKR1C3 AQP3 AREG ARFGAP3 ASNS ATF3 ATP2A3 ATP2B1 ATXN1 B9D1 BABAM2 BAGE BCL6 BEX4 BHLHE40 BMERB1 CASP9 CBX4 CCNG2 CD44 CDYL CEMIP2
CGA CHAC1 CREM CRISPLD2 CSRP2 DDIT3 DDIT4 DNAJB9 DNAJC12 DNAJC6 DUSP1 DUSP4 EGR1 EIF2AK3 ENPP1 EPAS1 ETS2 FADS1 FN1 FNDC3A FNDC3B FOS FOSL1 FOSL2 FOXD1
GADD45A GMPPB GPR87 GTPBP2 HBP1 HERPUD1 HTT IER3 IL27RA IRS2 ISG15 ISG20 ITPRID2 JUN JUNB KLF4 KLF6 LRIG1 MAFF MFAP3L MIR22HG MKNK2 NFIL3 NPC1 NR4A1
PCOLCE2 PHLDA1 PMAIP1 PNRC1 RAB29 SAT1 SERPINA3 SIK1 SLC1A4 SLC7A11 SMAD3 SMCO4 SMPDL3A SOX9 ST3GAL1 ST3GAL5 TES TNFRSF10B TNFRSF21 TRABD TRIB1 TRIM2 VEGFA ZNF165 ZYX

Decreased expression (100):
MCM10, DCAF10, LMNB2, ADGRA3, SPANXC, ESRP2, FAM86C1P, FYCO1, SOBP, FOXC1, GTF2H3, RNF38, RAD51AP1, BRINP3, PKIA, PLEKHJ1, BAP1, TGFBRAP1, TMEM168, DCP2, GTF2H2B, AP1B1, PPP1R3C, WDR46, MRPL48,
MFHAS1, SH2B2, RARS1, FASTKD1, HOXC13, HIRA, TRAPPC2, RBM41, CTPS1, RIOX1, SETD1B, ATAD5, GUSBP3, C1orf35, DENR, CDC25B, NDUFAF4, MANSC1, RESF1, NABP2, SUZ12P1, DHX32, FASTKD3, GTF2F2, ORC1,
ZXDC, GJA1, TGFB3, MACROH2A2, ERCC3, DCK, ZNF160, SRSF6, USP5, ASH2L, UNKL, IGSF3, TMEM164, SLC39A1, KBTBD4, FAM30A, MCM3, CCDC15, MFSD12, MTERF1, CYBA, VPS4B, FAM32A, MNS1, MICB,
ZNF239, NPY1R, GLB1L2, MAMLD1, OSGEPL1, RINT1, ZNF468, KAT2A, GABPA, SUSD6, ARID5B, TRAF5, LOC100272216, HLA-DRB1, CUL1, TRIM45, CHST12, PRR15L, ECH1, NKRF, PP14571, DOLK, DHRS3, SDF2, GMNN
